# MCF7 FLUOROURACIL 100NM 24H

Organism: Homo sapiens
Source: Enrichr library Sciplex Drug Perturbation Signatures 2025
Set type: genes differentially expressed after treatment with a drug or compound
Resource: https://jaspar.elixir.no/

Up-regulated or higher (498):
CDK19, INSIG1, VDAC2, HSP90AA1, FIS1, TLK2, MUSK, TUBB4B, ZMIZ2, NEK10, VEZF1, NIPBL, ERBB4, ZNF721, PRCC, DDAH1, MACF1, TANC2, NCLN, TENM3, PUM1, RPSA, ZNF800, CDC27, CTNNA3,
DPP3, PSMD12, EEIG1, RASGRP1, BMP5, YY1, FHIT, LMNB2, EIF4G3, VPS54, ANKRD28, TRMT2B, NRCAM, SRGAP2, KRT19, PSMA7, USP7, SNF8, STK24, ABL2, PROC, CCND1, TBK1, HNRNPR, SPIDR,
AKAP8, KDM5B, NT5DC2, PARD3B, PTTG1IP, KDM5A, SETD2, EEA1, NFE2L2, CADPS2, GRB2, SYK, MIB1, ABHD12, SEC24B, UBC, ESR1, CCDC142, NFATC3, NPLOC4, PREX1, EXOC6B, CSDE1, UBL4A, TSLIG1,
RDX, FTSJ3, UBN1, TASOR2, XRN1, INTS12, QRICH1, RSL1D1, OSGIN2, RAPGEF1, CEMIP2, SH3RF1, NPNT, GNA11, PATJ, CASP8AP2, EXPH5, STK38, PTMS, NR2F2, TBC1D9, FRS2, LPCAT1, TGIF1, SIPA1L1,
ABTB2, TMEM135, KIF14, POLA1, PAPSS2, CKAP4, CNKSR3, SIPA1L3, CCDC186, NPM1, ZNF75D, OSBPL8, NSD2, PRELID1, SFXN2, RPL18A, UBXN11, CMSS1, NAA25, PTMA, SHANK2, ABHD11, CASK, DDX6, PRDX1,
OPTN, RALGPS1, SLC6A6, EIF4G1, MED13, STOX2, AP2S1, RCOR1, ATXN1, VPS13B, ULK1, STC1, GNAI2, SPIRE1, DDX5, UBE2G1, ANKRD17, SOX4, TMEM50B, YBX1, CD2AP, VPS53, NDUFB11, IRX2, TIMELESS,
ANKRD16, SDCCAG8, NCAM2, ARID2, TRIO, DNMBP, ZSWIM5, NEBL, CC2D1A, NAAA, SSH2, GREB1L, TET3, UBE2D2, RPS2, SHQ1, TRIM33, SLC3A2, BPTF, CPE, CYP1B1, RBM22, TJP1, DIP2C, UBE2K,
TAOK1, PLCB1, EHMT1, NOS1AP, HSPH1, PPP1R13B, UGDH, SLC19A2, COG4, TBL1XR1, RPL10A, DOP1A, PPP2R2A, CLTC, LRP1B, RNASE12, N4BP1, KTN1, UBTF, DNAJB12, STX16, RAB14, KPNA6, YIPF3, MAPT,
EIF5B, SF3B3, ETNK1, CNOT4, BMP2K, GPHN, SLC19A1, CERS2, UPF2, PHACTR2, VAV3, HMGCL, STRN3, SNX29, RBM25, ST3GAL1, NEO1, PNRC1, COMMD10, NFKBIA, H2AC6, RPL5, PSMA3, EPHA6, USP11,
G3BP1, PLXDC2, CDKAL1, ALCAM, TMEM164, CAPZA1, NOTCH3, THRB, SEPTIN7, TOP2A, TRRAP, ARRDC3, IREB2, ARF1, PARG, RPL7L1, UBR4, MECOM, TRERF1, H2BC5, RBBP7, CENPB, TFAP2C, MBTPS1, MXD4,
NHERF1, PMEPA1, STXBP5, CREBBP, SAMHD1, PSD3, CYFIP1, TMOD3, PBRM1, TACO1, COPE, KANTR, RPL35A, DHX36, NUCKS1, TMCC1, ADNP, CELSR2, ZNF217, ELOF1, HSPA4, SMURF1, MAST4, ATMIN, PTRH2,
PTEN, MTHFD1, SLC38A2, LURAP1L, SAMD1, HECW2, SUPT3H, ZFAND3, TM9SF3, SULF2, COG7, NRIP1, ZNF107, SETD7, VPS45, PSMD2, MRPS18B, LARGE1, FIGN, EPS15, PKN2, ADGRA3, GNAS, BMPR1B, DDHD1,
MRPL41, GATA3, USP25, ZHX3, TBC1D9B, TBC1D5, CLASP2, PABPC1, AHCYL1, LRRC59, PACS1, DST, ARHGAP5, MARK2, TRIM4, SNTB2, MED13L, SHTN1, LRBA, MACROD2, CXXC5, ARTN, COL26A1, FBXW2, ZFP36L1,
CDK4, SGMS1, ABI2, LPP, DNAJC22, PARD6B, KRT18, ATXN3, FDPS, TSC1, ZNF91, USP22, MLF2, FBXO11, ITPR1, GREB1, NCOR1, RAD21, SLC39A6, KRT13, CPLANE1, POLR1B, SEC62, CTNNA1, MSI2,
SRSF11, SCFD2, SLC25A25, METTL8, USP48, CFAP161, ANK3, DYRK1A, BCKDHB, GOLGA4, PDCD4, EP300, CPNE3, KIF3B, KMT2C, KIF16B, AP1M2, DCAF7, IFIH1, BAZ1B, IER3, NRG3, NHS, MCM3, SF3B2,
IARS2, MYOF, MAP3K3, ATG14, TNRC6C, UTRN, SET, FGF12, ARFGEF1, DSPP, SPTBN2, DTNA, THEM6, SQLE, ERBIN, FBP1, VEZT, TINCR, TAF7, PALS1, HNRNPAB, OSBPL2, ISG20L2, MAML3, PPFIA1,
TKT, YWHAB, UBP1, SEPHS2, JMJD1C, PSMC3, USF2, BCLAF1, CENPX, FBXW7, HIVEP3, CEP350, TRAPPC9, GNGT1, LTBP1, PSMD6, RGS6, ERC1, TMC4, STC2, ECE1, YME1L1, SPTSSB, RMND1, IPO7,
COX7A2, HELZ, KRT8, GRID1, SCD, PHIP, SLC12A2, KLF6, GLCCI1, MIA2, SLC4A7, SPG11, HNRNPU, TPD52L1, PRXL2A, LGALS12, PTPRN2, ZNF512B, LRP10, ZFP36L2, SYF2, STX8, CCDC138, TBX2, POMGNT1,
HSPB1, TPD52, FAM219A, CCSER1, KCNK6, WWP1, SPNS1, RABGAP1L, VPS29, DPP8, FARS2, EEF2, CTSA, MAP3K2, SFMBT2, RABEP1, TRPS1, MYL12B, MTREX, ARFGEF2, ENAH, BAZ2B, KPNB1, LGALS3, DNAAF9,
MDGA2, ZNF804B, ELP2, PLEKHA6, SYCP2, SMG6, N4BP2L2, PIAS1, SACK1B, AFF1, GRSF1, PTK2, NSMCE2, MCM4, RAB8A, BRD2, ARHGEF28, RSL24D1, UBXN7, ACACA, COX6C, BICDL2, MTPN

Down-regulated or lower (497):
BCAS3, RPS28, SLC43A2, ZNF566, ATG10, SPOPL, XYLT1, DEPTOR, TMEM245, RSBN1, EZR, MICU2, UBAC2, ATXN7, MDM2, PCDH7, RAI1, RBM47, IMMP2L, SSR2, MPP3, PACSIN2, PTPRA, TTC3, TTC9C,
UBAP2, SLCO3A1, CLDN3, KDM2B, CFDP1, KCNK1, SUMO2, TGOLN2, GSPT1, CCNT1, RPS18, ZMYND8, IRF2BPL, EMCN, ATP1A4, ADAM15, RANBP17, ENTPD5, DLGAP5, AVL9, RPL8, NAALADL2, RPS16, MYH9, HNRNPC,
PPP3CA, SUPT16H, NAP1L1, SORT1, ABHD18, RPL12, SERPINA3, PPIB, TAMM41, APPBP2, FOXP1, KAT6B, COL4A5, NPTN, TAF3, MRTFB, UBTD2, CHD9, RNF4, PSPC1, RPN1, MYADM, SRSF4, CLDN4, PHLDB3,
PAWR, GON4L, RMND5B, RPS5, CAPN1, FANCI, LAMP1, MRPL13, GSE1, KCMF1, MB21D2, BCL2, SNX14, PLXNA4, NFATC2, GABPB2, ERGIC1, COL18A1, ADGRG6, SEMA3C, CNOT2, PIEZO1, MYO5C, RNF114, RPS14,
RNF24, EPHB4, JARID2, RFWD3, ESYT1, D2HGDH, NUDT5, PRIM2, SLC38A1, CALCR, TPR, ABCF1, ATXN2, LLGL2, PPDPF, ERBB3, SPPL2A, TCF7L2, GDI2, BCAS2, RPL7A, MRPL9, ABHD3, NDUFAF6, MTDH,
TESK2, SETD3, COPA, NCAPG, NCAPD2, ZFHX3, DCAF10, BZW2, STAT3, DHTKD1, CYRIB, CALR, RPS21, RBM4, COX8A, MIS18BP1, H1-10, SETX, ZC3H14, ARID1A, MTSS1, ANAPC16, H3-3B, GPATCH2, MAU2,
PDXK, RPLP1, PPP4R3A, PDCD11, AGR2, PDIA3, TNRC18, RC3H2, NIPAL2, TET2, ADAM10, RPL23, ARMH4, GPR107, VCL, AREG, ITPK1, AGO3, MAP3K20, NAPB, MZT2B, CRACD, MYO9B, FAM120B, BCL7C,
SYT10, TBL1X, ICA1, USP32, KIF13A, TATDN1, LNPEP, SEC23A, SUMF2, SGCG, SIK3, ARPC4-TTLL3, ACOX1, CHPF, SQSTM1, TOGARAM1, MCCC2, PPP6R3, FOXO3, ZCCHC8, MYO16, SELENOS, PTPRF, LMF1, SLC7A2,
RNF168, STX6, PLEC, XPO1, DNAJC11, DAD1, DNAJC1, NMD3, RNF115, RPL15, PITPNC1, FAU, BRWD1, PARN, CNNM2, GPATCH8, RPTOR, RABGAP1, SCRN1, APOD, TPM4, KDM2A, OGA, RPS29, FANCA,
PDPR, MINDY2, LGALS3BP, PCBD2, LRP11, CYB5B, ATP6V0A2, SMAD3, REEP5, TFF1, CFAP44, CMIP, MGP, IFI6, UVRAG, SENP6, BLTP3A, SLC1A5, CLU, LDOC1, ZNF652, WASF2, PRRC2B, ZNFX1, SEZ6L2,
CLSTN2, ENOSF1, THOC7, IGFBP5, PPIA, USP3, CKAP5, THSD4, RSRP1, TMTC2, CEP15, RPS6KB1, CTSD, ATP5MC2, ASAP2, GFRA1, CCNY, UQCRC2, NCOA2, CADM1, TAOK3, POLR2I, EVL, IQANK1, TMEM267,
PPM1D, RUNX1, TSG101, GTF3C1, PRAG1, VTI1A, IRS1, RSF1, DCTN4, ATP9A, RACK1, NOP58, ZNF791, SVIL, HOOK2, CASP2, NUMB, NCKAP5, TNRC6B, MBNL1, SLC7A1, RAD51B, ASPM, LSM4, BMPR2,
SEPTIN6, ZDHHC12, RPS12, WWC1, TMEM223, HMCN1, EML4, MYO9A, TMEM150C, WEE1, APP, TNPO2, EEF1B2, DDX42, WWOX, AHI1, EIF1, MYO1D, UBA2, PFKL, TLE1, ACTR10, ESF1, TRA2A, SPTBN1,
AGAP1, BMP7, RPS6, FAM168A, GRHL2, CPEB3, RPS8, BRIP1, DSCAM, PBX3, DHX15, NAV1, ETFA, PGK1, GNPDA1, GNB1, VMP1, PDSS1, ODF2, ZFP64, RPL37A, ZNF638, ZNRF1, APLP2, VAPB,
WDR43, USP6NL, GLG1, RAB22A, TMED10, SLA2, GALC, TPT1, TFG, MALRD1, PKP4, TAPBP, UBR5, MAP2K1, RPS23, ZC3HAV1, SMC1A, RHOD, AKAP13, CARM1, RPL30, TBC1D16, NECTIN2, PRR11, HNRNPF,
BSG, CHD4, XPO5, LRR1, CENPF, BCL2L1, TRUB2, CABIN1, RPLP0, CCDC47, ITFG1, ASCC3, ITGAV, TUBD1, ATP6V0E1, APRT, ABHD2, SDC4, PCM1, ATP2B1, FBXL18, ENPP1, ITGB4, SEC22A, MAP4K3,
CCDC125, YWHAE, PRC1, PDIA6, ANAPC5, GPSM2, CD81, CPT1A, RPS17, EIF2S1, PRKRIP1, SOS1, IGF1R, AP1G1, HELZ2, SNX4, ATAD2, MGMT, SYNE2, PHYKPL, ZNF106, GCN1, RPLP2, DTNBP1, EIF4E,
RPS11, ARPC2, CANX, UBE2D3, MAP7, TMSB4X, TUBA1B, ATIC, PHF14, COX5B, TOP1, CACNG4, REPS1, EXOC4, SEC11A, UBA1, PBX1, CELSR1, SIRT1, SKA2, TOP2B, CD151, TRNAU1AP, PBLD, FBXL17,
SYTL2, ARMC9, SIN3A, SUSD6, RPS10, LRPPRC, EIF4B, DNMT1, RPS19, RAB10, PPP2CA, MTA3, ZNF3, ZSWIM6, SIL1, APBB2, NT5C3A, EPS15L1, GNAQ, UGGT1, ITGB1, NEMF, YWHAZ, R3HDM2, AGO2,
IQGAP1, H4C3, RPS9, PRKDC, INO80, CAMKMT, CYP20A1, LAMP2, EPHA4, HSP90B1, RAD9A, CHCHD3, RBM39, ATL3, FTH1, XIAP, LAPTM4A, CHMP4B, RTN4, ANKS1B, NECAB1, EXT1
